RAVER1
Homo sapiens, CM4AI KOLF21J CRISPRi Gene Perturbation Atlas, Harmonizome

Up-regulated genes (213):
IL40 FAXDC2 UCP1 VPS36 LTB4R2 BRDT LGALS9C MYBPC3 LILRB5 LRRC74B RHAG SMAD2 LPA IRAG2 PCDHB12 OR52E5 TRMT61A TXLNA PYGL ADGRF5 SLC6A18 PERM1 ENTPD4 CABCOCO1 ALDH3B2
SELPLG TRPC5OS PCDHGA3 NLRP8 KCNA6 GSS SLC44A4 TRIM17 MS4A15 VPS35 TPH1 ARIH1 CPSF2 CCNI2 ERV3-1 DMRTC1B RSAD2 SMYD2 NUTM2A CFAP157 POLR1A COL19A1 DYTN FKBP9 SH3TC2
MEGF8 CCDC175 DMRT1 OR2L2 CD27 NLGN1 CDX1 XPNPEP2 FAM161B LBHD1 PSORS1C2 JPT1 DNASE2B LILRB3 CLEC7A ABCG5 TNFRSF17 PCDHA2 CCNYL1 LVRN BMP3 BFSP2 DTNB SPARC ANGPTL5
GNG8 DLK1 FADD HAUS4 OR1L6 NRGN MYOM2 AQP1 MUC13 KCNN1 NMBR ZAR1L TBX5 UBE2C CLDN9 CEACAM16 VSX2 OPN1SW DIPK2B IL16 SPAG5 SLC6A4 NPIPA9 CNTN6 MYBPHL
OR1C1 C4orf33 BARX1 RCCD1 MICOS13 BCL2L15 PSMD5 TCTA SLC7A4 DZIP1L SMLR1 S100A14 GOLGA7B BTNL3 TMIGD3 PTPN22 ZG16B FCER1G UBL5 CDRT15L2 NLRP9 MYH2 CT55 CKS1B CALM2
CYP27B1 ABCA10 STARD6 ST8SIA1 GRID2IP PCDHA13 UTS2 A3GALT2 FGF17 CASP4 MICAL2 FOXD4L5 OR51A4 SPNS2 SHTN1 SPMIP1 TOP2A KL FAM149B1 NPC1L1 SCRIB B3GNT8 SSB OSGIN1 EDAR
DUOXA1 WEE1 WNT11 OLIG2 NLRP5 CSNK1G2 OR6A2 SLC39A7 ZNF479 KLHL41 SELE RSPH10B2 RAPSN GRHPR CYS1 PCDHGA4 PHF24 GLUD2 TENT2 ROPN1B SPMIP10 ASAH2 EPCIP HAL CTXN2
SDCBP GREM1 CD40LG EFCAB14 GOLGB1 ALOXE3 IQCF1 ADH1B SLC47A2 TXLNB NFKB1 TUBA1C H3-3A IFNL4 IL10RA ACVR2A RNF17 TCF21 COL15A1 RP1 R3HDM1 ILDR1 OXGR1 C1GALT1C1 FABP1
MUC2 SCARF2 MYH15 AP1M2 PRSS57 SLC39A9 GLYATL1B CLIP4 NANOGNB DRD3 SLC23A3 PLCB1 GCNT3
